# 14d CBP

Organism: Rattus norvegicus
Source: Enrichr library TG GATES 2020
Set type: genes differentially expressed in rat or human cells and tissues after a compound
Resource: https://toxico.nibiohn.go.jp/english/

Genes (205):
Abcc4, Adamts1, Adgre1, Aif1, Akr1b15, Alas2, Aldh1a1, ALDR5, Alox15, Anapc2, Anxa3, Apln, Apol7a, Apol9a, Arl4a, Asns, Axl, Bhlhe40, Bpgm, C1qa, C1qb, C1qc, Ccl6, Ccna2, Ccng1,
Cd163, Cd300a, Cd5l, Cd68, Cdc42ep3, Cdc45, Cdkn1a, Cdt1, Cenpn, Cfd, Cgn, Chd1l, Cited2, Clec4f, Cndp1, Col13a1, Cpt1a, Crem, Csf1r, Csrp1, Ctss, Cxxc1, Cybb, Cyfip2, Cyria,
Dact2, Dcph1, Ddit4, Dtl, Echdc1, Eif4ebp3, Enc1, Ephb6, Esr1, Fabp4, Fcna, Fmo5, Foxa3, Fyb1, Gdf15, Gjd3, Glyatl2, Golm1, Gpr68, Gsta3, Gtse1, Hbb-b1, Herpud1, Hspa4l, Ier2,
Ifi27l2a, Ifrd1, Igfbp1, Igg-2a, Il18, Il6r, Inhbe, Ip6k2, Irf2bp2, Irf7, Irf9, Isg15, Itgae, Jam3, Klf10, Klf3, Klf4, Krt19, Krt79, Cdk1, LOC100910558, LOC100911030, LOC100912143, LOC102548267, Lpin1,
Lrrn3, Mad2l1, Mdm2, MFAP1B, Mfsd2a, Mgam, Mgll, Mgmt, Mid1ip1, Mpzl2, Ms4a6a, Mst1, Mx2, Mybl1, Mylip, Nfia, Nfil3, Nfkbiz, Nhej1, Nr0b2, Nr1d2, Nr1i3, Nrg1, Nusap1, Nutf2,
Obp3, Osbpl3, Pbk, Pcdh17, Pclaf, Pde4b, Pdgfc, Per2, Pkdcc, Pla2g12a, Plcxd2, Pld4, Plekhb1, Plk4, Pltp, Rpa2, Ppp1r9b, Prc1, Prkcb, Prnp, Proser2, Psmb9, Ptprb, Ptprf, Pxmp4,
R3hdm2, Racgap1, Rasgef1b, Rec114, Resp18, Retreg1, Rgs5, Ripk4, Rnd3, Rsad2, RT1-CE5, RT1-S3, S100a4, Scrn1, Setd5, Sgk1, Siglecf, Skil, Slc16a10, Slc22a8, Slc38a2, Slc4a1, Slfn3, Slfn5, Smc2,
Sox17, Sparc, Spin2b, Stac3, Synpo, Tcf19, Tek, Tent5a, Thoc5, Tle1, Tob2, Tom1l2, Tp53inp1, Tra2a, Tstd3, Tyms, Ube2c, Ubn2, Ugt2b1, Ugt2b34l1, Uhrf1, Usp18, Vav2, Vnn1, Vxn,
Wars2, Zfp189, Zfp354a, Zfp367, Znrf3
